Rutin (trihydrate)_CFPAC-1
Homo sapiens, Harmonizome dataset Tahoe Therapeutics Tahoe 100M Perturbation Atlas

Rutin (trihydrate) perturbation in CFPAC-1 cell line (Tahoe Therapeutics)

Set type: drug perturbation
Association: gene-drug perturbation associations by differential expression of gene following drug perturbation
Measurement: gene expression by RNA-seq

Increased expression (100):
- LAMB3 (laminin subunit beta 3)
- MYH9 (myosin heavy chain 9)
- IGFBP3 (insulin like growth factor binding protein 3)
- FLNB (filamin B)
- SLC2A1 (solute carrier family 2 member 1)
- VIM (vimentin)
- SPTBN1 (spectrin beta, non-erythrocytic 1)
- MCL1 (MCL1 apoptosis regulator, BCL2 family member)
- PPP1R15A (protein phosphatase 1 regulatory subunit 15A)
- AKAP12 (A-kinase anchoring protein 12)
- RPL19 (ribosomal protein L19)
- ACTN4 (actinin alpha 4)
- HSP90AB1 (heat shock protein 90 alpha family class B member 1)
- PGK1 (phosphoglycerate kinase 1)
- ENO1 (enolase 1)
- LASP1 (LIM and SH3 protein 1)
- SMAD3 (SMAD family member 3)
- ANKRD11 (ankyrin repeat domain 11)
- APLP2 (amyloid beta precursor like protein 2)
- CCNY (cyclin Y)
- F3 (coagulation factor III, tissue factor)
- SEMA4B (semaphorin 4B)
- TMSB4X (thymosin beta 4 X-linked)
- FLNA (filamin A)
- GRB10 (growth factor receptor bound protein 10)
- TSC22D2 (TSC22 domain family member 2)
- HNRNPA1 (heterogeneous nuclear ribonucleoprotein A1)
- CALR (calreticulin)
- FNDC3B (fibronectin type III domain containing 3B)
- FAM13A (family with sequence similarity 13 member A)
- MAP4K4 (mitogen-activated protein kinase kinase kinase kinase 4)
- FUT8 (fucosyltransferase 8)
- APP (amyloid beta precursor protein)
- PLEC (plectin)
- RBPJ (recombination signal binding protein for immunoglobulin kappa J region)
- GPRC5A (G protein-coupled receptor class C group 5 member A)
- AHNAK2 (AHNAK nucleoprotein 2)
- ANXA2 (annexin A2)
- PLAU (plasminogen activator, urokinase)
- HNRNPU (heterogeneous nuclear ribonucleoprotein U)
- KRT19 (keratin 19)
- KDM3A (lysine demethylase 3A)
- TANC2 (tetratricopeptide repeat, ankyrin repeat and coiled-coil containing 2)
- KRT18 (keratin 18)
- SYNE2 (spectrin repeat containing nuclear envelope protein 2)
- DDIT4 (DNA damage inducible transcript 4)
- TMSB10 (thymosin beta 10)
- PFKP (phosphofructokinase, platelet)
- TRIO (trio Rho guanine nucleotide exchange factor)
- KMT2C (lysine methyltransferase 2C)
- HUWE1 (HECT, UBA and WWE domain containing E3 ubiquitin protein ligase 1)
- OGA (O-GlcNAcase)
- ADAM9 (ADAM metallopeptidase domain 9)
- SPAG9 (sperm associated antigen 9)
- HPCAL1 (hippocalcin like 1)
- LPP (LIM domain containing preferred translocation partner in lipoma)
- PTPN12 (protein tyrosine phosphatase non-receptor type 12)
- CXCL8 (C-X-C motif chemokine ligand 8)
- HELZ (helicase with zinc finger)
- ZMIZ1 (zinc finger MIZ-type containing 1)
- ASPH (aspartate beta-hydroxylase)
- SLC5A3 (solute carrier family 5 member 3)
- HMGA1 (high mobility group AT-hook 1)
- TNIP1 (TNFAIP3 interacting protein 1)
- QSOX1 (quiescin sulfhydryl oxidase 1)
- PICALM (phosphatidylinositol binding clathrin assembly protein)
- FHIP1A (FHF complex subunit HOOK interacting protein 1A)
- BNIP3 (BCL2 interacting protein 3)
- HSP90AA1 (heat shock protein 90 alpha family class A member 1)
- HOOK2 (hook microtubule tethering protein 2)
- RNF213 (ring finger protein 213)
- EZR (ezrin)
- SCD (stearoyl-CoA desaturase)
- DYNC1H1 (dynein cytoplasmic 1 heavy chain 1)
- LOC112694756 (uncharaterized LOC112694756)
- PTTG1IP (PTTG1 interacting protein)
- CMIP (c-Maf inducing protein)
- JUP (junction plakoglobin)
- HNRNPA2B1 (heterogeneous nuclear ribonucleoprotein A2/B1)
- WIPF2 (WAS/WASL interacting protein family member 2)
- EEF1G (eukaryotic translation elongation factor 1 gamma)
- HERC3 (HECT and RLD domain containing E3 ubiquitin protein ligase 3)
- FAM162A (family with sequence similarity 162 member A)
- NDRG1 (N-myc downstream regulated 1)
- RIOK3 (RIO kinase 3)
- TGM2 (transglutaminase 2)
- FNBP1L (formin binding protein 1 like)
- DHX15 (DEAH-box helicase 15)
- GNPDA1 (glucosamine-6-phosphate deaminase 1)
- CTNND1 (catenin delta 1)
- IRF6 (interferon regulatory factor 6)
- MMP7 (matrix metallopeptidase 7)
- KIRREL1 (kirre like nephrin family adhesion molecule 1)
- MACF1 (microtubule actin crosslinking factor 1)
- KRT8 (keratin 8)
- MYL6 (myosin light chain 6)
- FAT1 (FAT atypical cadherin 1)
- ITPRID2 (ITPR interacting domain containing 2)
- HSPG2 (heparan sulfate proteoglycan 2)
- PLOD2 (procollagen-lysine,2-oxoglutarate 5-dioxygenase 2)

Decreased expression (100):
GAPDH, MT2A, HLA-B, B2M, POTEF, ITGA2, RPS2, RPS6, FAM3C, CD55, CDCP1, ACTG1, TPT1, TFPI, DCBLD2, P4HA1, EFNA5, AKAP9, IFI27, NRP1, RPS29, RPL9, EIF1, JMJD1C, OSMR,
RPS21, ANKHD1, EGR1, PDIA3, RPS8, DSG2, TMC5, ARHGAP5, MT1X, RPL34, CLTC, CCNI, LCN2, LOC102724023, FBXO11, MACC1, RBM25, ZSWIM6, GLS2, MNAT1, MX2, BLZF1, ALCAM, RPL38, IER3,
SYNRG, BPTF, ARIH1, KTN1, ZBTB20, IFIT3, GCC2, TMEM165, SPATS2L, ASH1L, DENND4A, ADAM28, RPL37A, CP, TFPI2, MAP1LC3B, TXNIP, RPS13, IFIT2, PMP22, CPEB4, AREG, GOLGB1, COXFA4L3, PPIB,
EPCAM, LY6E, RPS24, FBXL20, RPL8, PNRC1, GULP1, ANKRD17, NABP1, S100A9, RAPGEF2, NPC1, FAF1, NUCKS1, RPL28, SERPINA1, MTDH, STAT3, RPL31, NUMB, NIPBL, H3-3B, RTN4, ZFP36L1, KIAA1217
